TNKS_INHIBITION_GDS5029_280_human_SW480 KRAS-mutant colorectal cancer cell line - 4hours
Homo sapiens, Harmonizome dataset GEO Signatures of Differentially Expressed Genes for Gene Perturbations

Study: GDS5029
Link: http://www.ncbi.nlm.nih.gov/geo/query/acc.cgi?acc=GDS5029
Set type: gene perturbation
Association: gene-gene associations by differential expression of gene A following perturbation of gene B
Measurement: gene expression by microarray

Increased expression (205):
CCL20, LOC284933, ADCY3, HAB1, FUCA2, SEPTIN7, OTOGL, ZDHHC7, DCTN1-AS1, WFDC13, UCN2, SCUBE3, APOF, CXCL3, SGPP2, MORC1, SH3GLB1, KRT6A, RER1, IDS, PLAT, TPCN2, CCL2, LOC283516, RFX6,
PRKAR1A, WFDC3, CHRM1, EPHX4, TAC1, MYH1, TMEM200A, SNORA78, GPR137B, TBR1, SPMAP2, MRPS35, DLD, ZBED11, LOC414300, TNF, ZNRF2, KERA, CLSPN, STK38L, DDX54, RASGRF1, ZCWPW2, GLIPR2, MTLN,
PROK1, FLAD1, RAI14, IL32, NFKBIA, NBAT1, IL12A, RBBP8, ATF6B, LOC100127886, CSF2, CEACAM4, THOC1, CEBPG, TMEM88, LTA, CCDC116, MFN1, TJAP1, KCNU1, MIA2, CDC16, DLGAP3, AACSP1, PLD4,
SCRG1, BFSP1, TMEM100, OR51I2, SEC16A, LINC00865, ICAM1, MRLN, GOLT1A, UQCC5, TEX12, ZSCAN16-AS1, INHBA, RBM3, GNG13, SMAD1-AS2, IQGAP3, FLJ36840, SF3B1, LINC00260, SPART-AS1, LAS1L, LINC00968, KRTAP4-12, TRIM64EP,
PPP4R3A, TAGLN3, ADAT1, USP29, ARL14, IGHV5-78, DSG4, MS4A12, NLRP2, GALNT1, DCAF12L2, CELF2-AS1, PAK2, BMP2, CETP, PNPLA3, MKI67, SELE, SKA2, UTP11, SRD5A1, UBLCP1, ZNHIT1, NME9, PLAU,
MACROD2-AS1, COL5A3, CCDC102B, DCLK3, STX2, ICAM4, UBE2I, MT1M, EIF3G, TNFRSF9, ZBED8L, LINC00564, CXCL1, CKAP4, OTX1, SH3GL2, SLC30A1, ITGA1, MRGPRX3, RIOK3, TRABD2A, GBP2, PCMT1, NTRK1, NAE1,
STRN, PABPC1L2B, CDK12, DKFZP586B0319, LOC100505718, CDC45, ARHGAP36, FAM13B, SCT, RINT1, RFT1, RTP4, N4BP3, TXNDC15, LOC101929631, LOC101929454, SPDYA, RPN2, GLRX3, NELL1, ARHGEF3, C1QB, RUVBL1, FOXN3-AS2, TNFAIP2,
SLC23A1, TOP6BL, GUCA2A, TAGLN, SLC5A1, RSPH10B2, SERPINB2, TNFAIP3, PCNX1, LHCGR, BIRC3, SBF2, LOC101929549, SRA1, RPS15A, GTF2B, TTC13, CCNA1, KDM4B, TIFAB, FAM27D1, PDZD7, CD69, TMEM40, DHCR24,
CDC73, ANKRD45, BORCS5, SLC30A2, PIH1D2

Decreased expression (265):
AAK1 ABCG4 ACOX2 ADAMTS20 AFMID AGAP11 AHSG AKAP3 AKIRIN2 ALDH1A1 ALOX5 AMHR2 ANKRD19P ANKRD7 APBB1 APELA ARHGEF26-AS1 ATOX1 ATP5F1A ATP6V1G3 AUNIP AVEN BAZ1B CABS1 CAND1
CASC11 CCDC112 CCL22 CCR10 CD300C CD3G CD40LG CDCA7 CDR1 CELA3A CFAP95-DT CFH CHIT1 CIDEB CIP2A CMTM5 COG7 CRYGB CT55 CUX2 CYP4F8 CYP8B1 DBF4 DCTN4 DDT
DEFB121 DEFB127 DGCR12 DKFZP564C152 DNAH2 DPP10-AS1 DPYS EDF1 EIF4A3 EIF4G2 EMC4 ERLIN2 ESRG ETNPPL ETV4 EXOSC6 FBLN7 FLJ39080 FLJ41170 FSTL5 FXYD5 GARS1 GGTA1P GINS3 GLIS1
GRHL2 GRIK2 GSTM5 GUSBP2 H2BC1 H4C7 HAVCR1 HSPB2 IFNA10 IFNL1 IFRD2 IL12A-AS1 IL12RB2 IL5 IPO8 IQCF2 IRX4-DT IYD KCNJ1 KCTD16 KDM5C KIF13A KIF24 KLHL30-AS1 KLRD1
KRTAP17-1 KRTAP8-1 LCN6 LECT2 LGALS8-AS1 LINC00307 LINC00879 LINC01049 LINC01088 LINC01104 LINC01214 LINC01222 LINC02909 LINC02961 LMO7 LOC100132891 LOC100271832 LOC100287951 LOC100506122 LOC100507006 LOC101926944 LOC101926960 LOC101926996 LOC101927272 LOC101927450
LOC101927722 LOC101927829 LOC101928161 LOC101928417 LOC101928418 LOC101928682 LOC101928767 LOC101928809 LOC101929144 LOC101929154 LOC101929717 LOC103611081 LOC146795 LOC283475 LOC283713 LOC284865 LOC286178 LOC286370 LOC389834 LOC401220 LOC401324 LOC441025 LOC644090 LRIG3 LRRC18
LRRIQ1 LURAP1L LUZP2 MALRD1 MAP2K7 MGAM MKX MUSK MUSTN1 MYBPC1 NANS NAP1L3 NMUR2 NPVF NPY NRG1 NTAQ1 NUP107 OR5V1 OR8B2 OTUD5 OVOL2 OXER1 PAPPA PCDHB1
PCDHB5 PCK1 PCYT1A PDE6C PFDN1 PHF19 PIK3C2A PLA2G4F PLOD3 PLPPR4 PMCHL2 POFUT2 POLR1D POLR3C PPIL4 PRRT2 PSMB5 PTCSC1 PTPRB RABEP1 RASAL3 RBM12B RBX1 RCOR2 RDH12
RGS17 RNF122 RNF169 SCD SEMA4B SGCZ SLC17A3 SLC25A51 SLC45A1 SLC6A18 SLC75A1 SNAI3 SNRNP200 SNX4 SNX5 SPMIP11 SPRYD4 SPZ1 SRP14 SRSF11 SSR1 STAT1 STK17B TAAR8 TAF2
TAOK1 TAX1BP3 TBC1D21 TBC1D8 TENT5C TFPI2 TMEM14C TMEM209 TMEM252 TNFRSF17 TNFRSF25 TRIM33 TRIM56 TSPO2 TSSK4 TTLL11 UBAP2 UBASH3A UBE2M UBQLN3 UBR7 UCMA UGT1A VAV2 VEGFC
VN1R3 VPS50 WDR86-AS1 WFDC1 WNT8A XIAP XRN2 YKT6 YPEL4 ZFP2 ZNF280A ZNF319 ZNF320 ZNF408 ZNF721
